glycopyrronium bromide-7386
Homo sapiens, Enrichr library Old CMAP

Set type: genes differentially expressed after treatment with a drug or compound
Resource: http://www.broadinstitute.org/cmap/

Up-regulated or higher (100):
PRMT2IP, ARHGAP35, ZKSCAN5, LOC150759, SH3BP2, HSF2BP, SCGB2A2, ZNF606, PDE4DIP, GRIN2C, ECE1, INPP4A, ZNF74, SLC7A8, DMBT1, A4GALT, BCAS1, COL6A1, PTEN, CNOT4, CLDN15, MTUS1, LAMC3, BRCA2, FUT6,
SEC14L2, TJAP1, ZNF529, MTHFSD, KCNJ5, GNB1L, SPTAN1, DLGAP4, R3HDM1, PLEKHO2, LRRN3, TMEM231, TAGLN3, RUSC2, VPS37A, HLCS, ZBTB40, EDA, ADGRA2, LPAR4, PRKAR2A, PLA2G6, CES2, ZNF428, RWDD2A,
NAG18, REL, LOC729164, LAMA4, POU6F1, GPR161, NUP62CL, TDRD1, CCPG1, PPP5C, TAOK1, DDN, GALK2, HTR1E, GABBR2, PICALM, ITGB1, PCOLCE, H4C5, ETV1, AIM2, SOX4, CASP1, GLRX3, ACAD10,
SCD5, KLF3, PRELP, PRSS53, DCN, TGFB3, H2AJ, PDZK1, EMID1, LOC92249, RFXAP, TMT1A, POM121, PAIP2B, TRIO, E2F1, ARHGEF10L, KRT6B, DIMT1, SLC12A4, DIPK1A, DLG4, RARG, ARHGAP26, ARL15

Down-regulated or lower (100):
- FLCN (folliculin)
- TMEM212 (transmembrane protein 212)
- JMJD4 (jumonji domain containing 4)
- ULK1 (unc-51 like autophagy activating kinase 1)
- CUL9 (cullin 9)
- AEN (apoptosis enhancing nuclease)
- RPP25 (ribonuclease P/MRP subunit p25)
- POLM (DNA polymerase mu)
- NAGPA (N-acetylglucosamine-1-phosphodiester alpha-N-acetylglucosaminidase)
- S100A3 (S100 calcium binding protein A3)
- GTF3C5 (general transcription factor IIIC subunit 5)
- BAG4 (BAG cochaperone 4)
- ZNF84 (zinc finger protein 84)
- AP3M2 (adaptor related protein complex 3 subunit mu 2)
- SPTLC3 (serine palmitoyltransferase long chain base subunit 3)
- RGP1 (RGP1 partner of RAB6A GEF complex)
- OR7E47P (olfactory receptor family 7 subfamily E member 47 pseudogene)
- CHM (CHM Rab escort protein)
- OPA3 (outer mitochondrial membrane lipid metabolism regulator OPA3)
- H1-4 (H1.4 linker histone, cluster member)
- LIG4 (DNA ligase 4)
- ZNF230 (zinc finger protein 230)
- ERMAP (erythroblast membrane associated protein (Scianna blood group))
- YEATS2 (YEATS domain containing 2)
- TMEM209 (transmembrane protein 209)
- GLI3 (GLI family zinc finger 3)
- SLC22A4 (solute carrier family 22 member 4)
- NDUFAF7 (NADH:ubiquinone oxidoreductase complex assembly factor 7)
- RAB4B (RAB4B, member RAS oncogene family)
- TNFSF13 (TNF superfamily member 13)
- MAN2C1 (mannosidase alpha class 2C member 1)
- DHRS3 (dehydrogenase/reductase 3)
- STIM1 (stromal interaction molecule 1)
- SIGLEC15 (sialic acid binding Ig like lectin 15)
- EN2 (engrailed homeobox 2)
- MCMBP (minichromosome maintenance complex binding protein)
- KBTBD4 (kelch repeat and BTB domain containing 4)
- INF2 (inverted formin 2)
- CDKN1A (cyclin dependent kinase inhibitor 1A)
- MYL12A (myosin light chain 12A)
- DNAJC13 (DnaJ heat shock protein family (Hsp40) member C13)
- DTX4 (deltex E3 ubiquitin ligase 4)
- CCS (copper chaperone for superoxide dismutase)
- BAK1 (BCL2 antagonist/killer 1)
- LNPEP (leucyl and cystinyl aminopeptidase)
- BIRC3 (baculoviral IAP repeat containing 3)
- TMEM156 (transmembrane protein 156)
- MCTP1 (multiple C2 and transmembrane domain containing 1)
- SPAG4 (sperm associated antigen 4)
- PTK6 (protein tyrosine kinase 6)
- SCN8A (sodium voltage-gated channel alpha subunit 8)
- RPS10P5 (ribosomal protein S10 pseudogene 5)
- HDHD3 (haloacid dehalogenase like hydrolase domain containing 3)
- NSD1 (nuclear receptor binding SET domain protein 1)
- GALK1 (galactokinase 1)
- TMA16 (translation machinery associated 16 homolog)
- ETAA1 (ETAA1 activator of ATR kinase)
- FCGRT (Fc gamma receptor and transporter)
- CDH3 (cadherin 3)
- ARRB2 (arrestin beta 2)
- BCAS3 (BCAS3 microtubule associated cell migration factor)
- CDON (cell adhesion associated, oncogene regulated)
- BAHD1 (bromo adjacent homology domain containing 1)
- WDR33 (WD repeat domain 33)
- KDM4D (lysine demethylase 4D)
- ZNF324 (zinc finger protein 324)
- MANBA (mannosidase beta)
- KLF7 (KLF transcription factor 7)
- SMARCD3 (SWI/SNF related BAF chromatin remodeling complex subunit D3)
- RHBDF2 (rhomboid 5 homolog 2)
- RASSF2 (Ras association domain family member 2)
- STAG3L4 (STAG3 cohesin complex component like 4 (pseudogene))
- SCEL (sciellin)
- USP6 (ubiquitin specific peptidase 6)
- GPRASP3 (G protein-coupled receptor associated sorting protein family member 3)
- ACVR2B (activin A receptor type 2B)
- DDX31 (DEAD-box helicase 31)
- CDK3 (cyclin dependent kinase 3)
- KIAA0513 (KIAA0513)
- ZNF668 (zinc finger protein 668)
- PPP6R2 (protein phosphatase 6 regulatory subunit 2)
- OSMR (oncostatin M receptor)
- MFSD12 (major facilitator superfamily domain containing 12)
- PCOTH (prostate and testis expressed opposite C1QTNF9B and MIPEP)
- XPNPEP3 (X-prolyl aminopeptidase 3)
- ELOVL4 (ELOVL fatty acid elongase 4)
- GRAMD4 (GRAM domain containing 4)
- MLYCD (malonyl-CoA decarboxylase)
- S100A14 (S100 calcium binding protein A14)
- TRAF6 (TNF receptor associated factor 6)
- UNC119 (unc-119 lipid binding chaperone)
- TMEM132A (transmembrane protein 132A)
- ITPKC (inositol-trisphosphate 3-kinase C)
- SPEG (striated muscle enriched protein kinase)
- MATCAP2 (microtubule associated tyrosine carboxypeptidase 2)
- VWA1 (von Willebrand factor A domain containing 1)
- LRRC61 (leucine rich repeat containing 61)
- POLD1 (DNA polymerase delta 1, catalytic subunit)
- SPOUT1 (SPOUT domain containing methyltransferase 1)
- DET1 (DET1 partner of COP1 E3 ubiquitin ligase)
